Cell-essential genes and growth restrictive genes in 4T1
Mus musculus, BioGRID ORCS

Authors screened a  library of over 4,500 genes implicated in tumor initiation, progression, and immune modulation for essentiality in a breast cancer cell line

Cells: 4T1 (Breast Adenocarcinoma Cell Line)
Setup: Timecourse, 10 Passages
Phenotype: cell proliferation
Library: MusCK (CRISPRn, knockout, Cas9)
Format: Pool, positive and negative selection
Genes scored: 4721
Analysis: MaGeCK
Hit criterion: Score.2 (p-Value) < 0.001 OR Score.4 (p-Value) < 0.001
Study: Wang X (2021), PMID 34582788

Hits (265):
Farsa, Rpl35a, Myc, Espl1, Tomm40, Rps17, Pola1, Psmb4, Eif2b4, Snrpd3, Sf3a2, Psma2, Mcm2, Aurkb, Rps28, Ruvbl1, Atr, Polr2h, Bop1, Tut1, Adat3, Snrpf, Trmt5, Psmb1, Eif5,
Cse1l, Wee1, Gins2, Wars1, Polr2g, Nol11, Usp39, Dkc1, Iars1, Farsb, Snrnp200, Dhfr, Emg1, Prmt1, Ddx11, Ercc2, Nip7, Polr2l, Supt16, Cenpo, Rrm2, Pold1, Uba1, Yars1, Aars1,
Prpf6, Cdk1, Prpf19, Chaf1b, Ndor1, Psmb3, Ruvbl2, Rpf2, Wdhd1, Eif2s1, Dnm2, Uhrf1, Psmb2, Psmg3, Tpx2, Snrpe, Pnkp, Trmt112, Yars2, Ddx49, Orc1, Tonsl, Oip5, Prpf4, Dhx9,
Dtymk, Supt6, Polr1c, Prpf8, Rfc5, Plk1, Cct3, Eftud2, Timeless, Polr3c, Dnmt1, Pop7, Dna2, Ddx18, Hspe1, Rars1, Trmt6, Heatr1, Rpl26, Ptpn11, Exosc4, Kat8, Gtpbp4, Eif3i, Mms22l,
Mrpl4, Eif2s3x, Nhp2, Mars1, Puf60, Actb, Rpp40, Tuba1c, Psmb7, Las1l, Kif11, Utp20, Mcm4, Rad51, Lsm2, Rbm19, Rrp1, Thoc3, Ccna2, Snrpd1, Zc3h3, Supv3l1, Aldoa, Ctu2, Ddx47,
Tardbp, Polr2b, Rps21, Utp18, Cdc20, Ncapd2, Prim1, Adat2, Chaf1a, Mybbp1a, Txnl4a, Pars2, Rpp21, Pwp2, Cenph, Secisbp2, Tbl3, Haus5, Mcm3, Exosc3, Cpsf3, Bub1b, Ddx51, Trrap, Tsfm,
Ddx6, Wdr3, Nars2, Top2a, Ccnd1, Eif3b, Brf1, Ppp6c, Psma1, Cenpm, Eif6, Banf1, Psma6, Rtel1, Grwd1, Mrpl17, Dtl, Snrpg, Dars2, Ddx21, Gnl2, Cenpi, Eif4a1, Cenpw, Psmd12,
Tubb5, Dhx8, Cnot3, Rpl7l1, GM28062, Clp1, Rpl27, Nucleolin, Supt5, Pole, Ccnb2, Nuf2, Kars1, Ube2i, Atad3a, Urb1, Rpsa, Pkmyt1, Cct2, Bard1, Snapc4, Pdcd2, Cct5, Racgap1, Nle1,
Cdt1, Rad9a, Exosc5, Cpsf1, Donson, Tars1, Ddx52, Fgfr2, Ctu1, Tyms, Nop56, Wdr43, Taf3, Rfc3, Rsl1d1, Sars2, Mcm6, Snrnp70, Rps23, Polr2a, Mak16, Msto1, Polr2j, Numa1, H2bc6,
Lsm7, Vars2, Srsf2, Myh9, Alg1, Gtf2b, Ttk, Ticrr, Ppil1, Rcl1, Xpo1, Smc3, Rbm8a, Mybl2, Pam16, Polr1b, Pole3, Nfkb2, Fbn2, Dpysl4, Junb, Peak1, Ddit4, Tada2b, Arnt,
Hif1a, Txndc8, Atf7ip, Strbp, Morc4, Ifit2, Sox4, Mybpc3, Map4k5, Traf2, Ubap2l, Traf3, Pten, Tsc1, Tsc2
